# IL1-MDAMB231

Organism: Homo sapiens
Source: Enrichr library LINCS L1000 Ligand Perturbations
Set type: genes differentially expressed after treatment with a ligand
Resource: https://clue.io/

Up-regulated or higher (152):
RIPK2 SERPINA3 RELB IL6 IRF1 ZC3H12A IL7R PLEK IL1A LCN2 CYLD CD82 BID IL1B CSF1 CDKN1A SAT1 FTH1 TFRC ATP13A3 MMP10 CD69 PTX3 ETS1 ALOX5AP
RFTN1 NR4A3 IKBKE CFB IFIH1 HIVEP2 PTPRK RRAD CSF2 NFKB2 CD47 TNFAIP3 NEDD4L SLC39A8 PLAUR SDC4 HLA-DRB1 IL1RN WNT5A CD55 BIRC2 ATP1B1 S100A8 BIRC3 SFTPA2
NINJ1 NFKBIE PFKFB3 MMP9 G0S2 CCL20 PTGER4 CD83 CLIC4 TREM1 TNF CXCL6 CLEC5A MARCKS TNFSF10 IL32 SERPINB2 SERPINE1 NAMPT CTSS LOC100505650 TICAM1 BCL3 NFKB1 SGK1
LIF TNFRSF10B LTB C3 RNF19B WTAP NEDD9 MMP1 SLC31A2 PDE4B TRAF1 IFNGR2 ABCA1 NNMT VNN1 DSE CEBPD GCH1 CD74 GRB7 CD14 SERPINA1 TCIM EFNA1 LAMB3
EHD1 ICAM1 TNFRSF9 VCAM1 MCL1 PDZK1IP1 CCL4 TNFAIP8 DRAM1 SLC43A3 TLR2 S100A9 BTG3 RCAN1 LAMC2 MAGEA3 CXCL5 CXCL1 TNIP1 TACSTD2 NFKBIA KYNU JUNB SRGN PPIF
EDN1 ACKR3 CXCL8 SELE MAFF RGS1 TNFAIP2 INHBA IER3 CSF2RB TFPI2 CXCL3 MAP3K8 TNFAIP6 HCAR3 PTGS2 HBEGF PLOD2 BCL2A1 SOD2 CXCL10 CCL2 MMP12 BMP2 PLAU
GBP1 CX3CL1

Down-regulated or lower (158):
ACAT1, ADA2, AGAP1, AHNAK2, AKAP7, AKR1B10, AKR1C3, ALDH3A1, ALDH3A2, ANGPTL2, ANKRD11, ANXA4, ARL4C, ATP2A3, AZGP1, BAG2, BAG3, BEX1, BMP4, CALCA, CALHM2, CALML3, CAT, CBX1, CCND1,
CD24, CDC14B, CDC25B, CDK5R1, CDKN1B, CELSR2, CHST15, COCH, CPT1A, CRABP2, CRCT1, CXCL12, CXCL14, DEFB1, DKK1, DSG1, EDN3, EEF1A2, EEIG1, EIF1AY, EML1, ENPP2, EPCAM, EPS8, FGF13,
FHL1, FLG, FOXN3, FZD7, GAB2, GALNT10, GFOD1, GNAL, GPC1, GPX3, H4C3, HDDC2, HES1, HMGB3, HOXC6, ID1, IFI6, IGF1, IGFBP6, IGHD, IGL, IMPA2, IRAK1, ITGBL1, ITPRID2,
KANK2, KDM5D, KLK5, KLK6, KRAS, LOC100272216, LPIN1, LRP8, MALL, MAP1B, MAP7, MEF2C, MINDY1, MN1, MOSPD1, NACC2, NBEA, NFIB, NMU, NPTX2, NR2F1, NR2F2, OBSL1, OGT, OLFM4,
OLFML3, PCP4, PCYOX1, PHYH, PIAS1, PKP3, PPL, PPP1R3C, PRDX4, PRKAR2B, PRKCB, PRNP, PROM1, PRSS2, PRSS3, PTGIS, RAB40B, RBP1, RCAN2, REEP1, RESF1, RGS4, RHOB, RRAGD, RXRA,
S100A14, S100A7, SCGB2A1, SDC1, SELENOP, SERPINB5, SERPINE2, SFN, SH3BP4, SLC38A1, SLC7A8, SLURP1, SMAD6, SORBS1, SPINK5, SPRR1A, SRSF6, STON1, SYT1, TCF7L2, TFF1, TOB1, TPR, TRAPPC3, TRIB2,
TST, TUBA4A, TXNIP, TYRP1, WWTR1, ZCCHC24, ZFP36L2, ZNF586
